Methylprednisolone succinate_A-427
Homo sapiens, Harmonizome dataset Tahoe Therapeutics Tahoe 100M Perturbation Atlas

Methylprednisolone succinate perturbation in A-427 cell line (Tahoe Therapeutics)

Set type: drug perturbation
Association: gene-drug perturbation associations by differential expression of gene following drug perturbation
Measurement: gene expression by RNA-seq

Increased expression (100):
- DST (dystonin)
- HNRNPA2B1 (heterogeneous nuclear ribonucleoprotein A2/B1)
- PDGFC (platelet derived growth factor C)
- SMC4 (structural maintenance of chromosomes 4)
- NLGN1 (neuroligin 1)
- ITGB1 (integrin subunit beta 1)
- CRIM1 (cysteine rich transmembrane BMP regulator 1)
- CELF2 (CUGBP Elav-like family member 2)
- PCDH7 (protocadherin 7)
- ROBO2 (roundabout guidance receptor 2)
- MKI67 (marker of proliferation Ki-67)
- CENPF (centromere protein F)
- ADGRG6 (adhesion G protein-coupled receptor G6)
- DCBLD2 (discoidin, CUB and LCCL domain containing 2)
- SLC2A3 (solute carrier family 2 member 3)
- TENM3 (teneurin transmembrane protein 3)
- RERE (arginine-glutamic acid dipeptide repeats)
- SPATS2 (spermatogenesis associated serine rich 2)
- BCHE (butyrylcholinesterase)
- TEAD1 (TEA domain transcription factor 1)
- CUBN (cubilin)
- NR5A2 (nuclear receptor subfamily 5 group A member 2)
- MGAT4C (MGAT4 family member C)
- KIF5B (kinesin family member 5B)
- RASAL2 (RAS protein activator like 2)
- TOP2A (DNA topoisomerase II alpha)
- ERBB4 (erb-b2 receptor tyrosine kinase 4)
- PTPRZ1 (protein tyrosine phosphatase receptor type Z1)
- NEBL (nebulette)
- MDM2 (MDM2 proto-oncogene)
- ANXA1 (annexin A1)
- ECT2 (epithelial cell transforming 2)
- HNRNPU (heterogeneous nuclear ribonucleoprotein U)
- RABGAP1L (RAB GTPase activating protein 1 like)
- GCG (glucagon)
- TBC1D5 (TBC1 domain family member 5)
- SEMA3A (semaphorin 3A)
- ERBIN (erbb2 interacting protein)
- PDE4D (phosphodiesterase 4D)
- ZBTB20 (zinc finger and BTB domain containing 20)
- BIRC6 (baculoviral IAP repeat containing 6)
- EDARADD (EDAR associated via death domain)
- BIRC3 (baculoviral IAP repeat containing 3)
- CRISPLD1 (cysteine rich secretory protein LCCL domain containing 1)
- TPR (translocated promoter region, nuclear basket protein)
- AGAP1 (ArfGAP with GTPase domain, ankyrin repeat and PH domain 1)
- LMO7 (LIM domain 7)
- CCDC88A (coiled-coil and HOOK domain protein 88A)
- SMCHD1 (structural maintenance of chromosomes flexible hinge domain containing 1)
- ANKRD28 (ankyrin repeat domain 28)
- NCAPD2 (non-SMC condensin I complex subunit D2)
- WNK1 (WNK lysine deficient protein kinase 1)
- YEATS2 (YEATS domain containing 2)
- EGLN1 (egl-9 family hypoxia inducible factor 1)
- RAP1GDS1 (Rap1 GTPase-GDP dissociation stimulator 1)
- RPL37A (ribosomal protein L37a)
- RRM2 (ribonucleotide reductase regulatory subunit M2)
- FNDC3B (fibronectin type III domain containing 3B)
- NEK7 (NIMA related kinase 7)
- EEF1A1 (eukaryotic translation elongation factor 1 alpha 1)
- PRKDC (protein kinase, DNA-activated, catalytic subunit)
- EHBP1 (EH domain binding protein 1)
- BIRC2 (baculoviral IAP repeat containing 2)
- CARD16 (caspase recruitment domain family member 16)
- SNCA (synuclein alpha)
- ARID1B (AT-rich interaction domain 1B)
- KCNQ5 (potassium voltage-gated channel subfamily Q member 5)
- P3H2 (prolyl 3-hydroxylase 2)
- ANKRD11 (ankyrin repeat domain 11)
- CAMSAP2 (calmodulin regulated spectrin associated protein family member 2)
- ERO1A (endoplasmic reticulum oxidoreductase 1 alpha)
- OLR1 (oxidized low density lipoprotein receptor 1)
- AIG1 (androgen induced 1)
- CCSER1 (coiled-coil serine rich protein 1)
- ZNF804A (zinc finger protein 804A)
- IGF2BP2 (insulin like growth factor 2 mRNA binding protein 2)
- NBAS (NBAS subunit of NRZ tethering complex)
- COL5A2 (collagen type V alpha 2 chain)
- UTRN (utrophin)
- WDR43 (WD repeat domain 43)
- NSD2 (nuclear receptor binding SET domain protein 2)
- CAND1 (cullin associated and neddylation dissociated 1)
- YWHAE (tyrosine 3-monooxygenase/tryptophan 5-monooxygenase activation protein epsilon)
- KIF11 (kinesin family member 11)
- RIMKLB (ribosomal modification protein rimK like family member B)
- SFTPA2 (surfactant protein A2)
- CMIP (c-Maf inducing protein)
- HERC4 (HECT and RLD domain containing E3 ubiquitin protein ligase 4)
- VDAC1 (voltage dependent anion channel 1)
- PTK2 (protein tyrosine kinase 2)
- KPNA4 (karyopherin subunit alpha 4)
- RAD51B (RAD51 paralog B)
- SEMA3C (semaphorin 3C)
- MTAP (methylthioadenosine phosphorylase)
- IMMP2L (inner mitochondrial membrane peptidase subunit 2)
- MPG (N-methylpurine DNA glycosylase)
- NCKAP1 (NCK associated protein 1)
- ANKRD36 (ankyrin repeat domain 36)
- EPHA6 (EPH receptor A6)
- EIF4G1 (eukaryotic translation initiation factor 4 gamma 1)

Decreased expression (100):
- TMSB10 (thymosin beta 10)
- VIM (vimentin)
- GAPDH (glyceraldehyde-3-phosphate dehydrogenase)
- HSP90AB1 (heat shock protein 90 alpha family class B member 1)
- UBC (ubiquitin C)
- NPM1 (nucleophosmin 1)
- EEF2 (eukaryotic translation elongation factor 2)
- RPS27A (ribosomal protein S27a)
- EGR1 (early growth response 1)
- AREG (amphiregulin)
- RPL23 (ribosomal protein L23)
- HSP90B1 (heat shock protein 90 beta family member 1)
- EIF1 (eukaryotic translation initiation factor 1)
- RAB7A (RAB7A, member RAS oncogene family)
- SERPINB2 (serpin family B member 2)
- PFN1 (profilin 1)
- FTL (ferritin light chain)
- PABPC1 (poly(A) binding protein cytoplasmic 1)
- PCBP2 (poly(rC) binding protein 2)
- HSP90AA1 (heat shock protein 90 alpha family class A member 1)
- HSPA5 (heat shock protein family A (Hsp70) member 5)
- S100A6 (S100 calcium binding protein A6)
- ACTG1 (actin gamma 1)
- LOC102724023 (glutamine amidotransferase class 1 domain containing 3B)
- TXNRD1 (thioredoxin reductase 1)
- TMEM41B (transmembrane protein 41B)
- RPS19 (ribosomal protein S19)
- PTMS (parathymosin)
- GARS1 (glycyl-tRNA synthetase 1)
- RPL8 (ribosomal protein L8)
- VMP1 (vacuole membrane protein 1)
- EIF4A1 (eukaryotic translation initiation factor 4A1)
- CTNNA1 (catenin alpha 1)
- CNRIP1 (cannabinoid receptor interacting protein 1)
- PDIA6 (protein disulfide isomerase family A member 6)
- AHNAK (AHNAK nucleoprotein)
- MYL12B (myosin light chain 12B)
- HSPB1 (heat shock protein family B (small) member 1)
- SCD (stearoyl-CoA desaturase)
- RPLP2 (ribosomal protein lateral stalk subunit P2)
- RPL32 (ribosomal protein L32)
- CALR (calreticulin)
- LOC112694756 (uncharaterized LOC112694756)
- DUSP6 (dual specificity phosphatase 6)
- RPS8 (ribosomal protein S8)
- PDIA4 (protein disulfide isomerase family A member 4)
- DDIT3 (DNA damage inducible transcript 3)
- RPL19 (ribosomal protein L19)
- RPS4X (ribosomal protein S4 X-linked)
- RPS23 (ribosomal protein S23)
- RPL28 (ribosomal protein L28)
- CBX3 (chromobox 3)
- IPO7 (importin 7)
- RPS5 (ribosomal protein S5)
- SLC7A11 (solute carrier family 7 member 11)
- DDX5 (DEAD-box helicase 5)
- NIPBL (NIPBL cohesin loading factor)
- RPLP1 (ribosomal protein lateral stalk subunit P1)
- RPL5 (ribosomal protein L5)
- CCNI (cyclin I)
- TRMT112 (tRNA methyltransferase activator subunit 11-2)
- MATR3 (matrin 3)
- POTEF (POTE ankyrin domain family member F)
- RHOA (ras homolog family member A)
- SESN2 (sestrin 2)
- S100A10 (S100 calcium binding protein A10)
- STARD4 (StAR related lipid transfer domain containing 4)
- GPX4 (glutathione peroxidase 4)
- DSCAM (DS cell adhesion molecule)
- RPL4 (ribosomal protein L4)
- APLP2 (amyloid beta precursor like protein 2)
- RPL18 (ribosomal protein L18)
- SYAP1 (synapse associated protein 1)
- MYL6 (myosin light chain 6)
- YBX1 (Y-box binding protein 1)
- ARL6IP1 (ARL6 interacting reticulophagy regulator 1)
- NARS1 (asparaginyl-tRNA synthetase 1)
- NCOA1 (nuclear receptor coactivator 1)
- SLC38A1 (solute carrier family 38 member 1)
- SF3B2 (splicing factor 3b subunit 2)
- PHLDB2 (pleckstrin homology like domain family B member 2)
- CCT4 (chaperonin containing TCP1 subunit 4)
- RBBP6 (RB binding protein 6, ubiquitin ligase)
- RPL12 (ribosomal protein L12)
- NPR2 (natriuretic peptide receptor 2)
- SON (SON DNA and RNA binding protein)
- SF3B6 (splicing factor 3b subunit 6)
- FAU (FAU ubiquitin like and ribosomal protein S30 fusion)
- ENO1 (enolase 1)
- SPDYA (speedy/RINGO cell cycle regulator family member A)
- DRAP1 (DR1 associated protein 1)
- PTPN6 (protein tyrosine phosphatase non-receptor type 6)
- RPS15 (ribosomal protein S15)
- HTATSF1 (HIV-1 Tat specific factor 1)
- PSMD11 (proteasome 26S subunit, non-ATPase 11)
- PAX6 (paired box 6)
- RPS3 (ribosomal protein S3)
- RNF10 (ring finger protein 10)
- PRRC2C (proline rich coiled-coil 2C)
- RBM6 (RNA binding motif protein 6)
